Gene set: vorinostat homo sapiens gpl10558 gse35242 chdir
Species: Homo sapiens
Database: Enrichr library Drug Perturbations from GEO 2014
Study: GSE35242
Set type: genes differentially expressed after treatment with a drug or compound
Resource: http://www.ncbi.nlm.nih.gov/geo/

Up-regulated or higher (1617):
EEF1D, SEPTIN2, PSMB8, MAP6D1, JMJD8, CORO1B, BOP1, ABCF1, SS18L2, PLEKHM2, ANAPC1, YARS1, YWHAH, CHD9, CENPF, CETN2, ZBED5, SERINC3, OAS3, COLGALT1, GAK, CUEDC1, RABGAP1, SMARCA1, TMEM205,
SLC3A1, LAMC1, TMA7, POLE3, SETD2, NONO, ATP6V1E1, SORD, TMBIM6, ARL2, DYNC1H1, DCTN2, RBBP4, NDUFS8, CAPNS1, TMEM106C, GLUD1, PRDX5, SF3B3, DNASE2, PCBP2, H2AC18, NPW, ZDHHC16, UQCRQ,
ECHDC2, RAI14, RPL22, MRPL41, TIMP2, MMD, RPLP2, BCKDK, ACLY, HELZ2, STAT1, QARS, CREBBP, PSME1, MTHFD1L, VPS29, BCO1, TCIM, SDHC, CHST7, NIF3L1, GPX4, SUN1, TPRG1L, TOMM20,
PSMB4, IMPDH2, SRSF7, B4GALT5, TENT4B, SPTLC1, NPRL2, URI1, UBP1, YWHAQ, PSG4, FEM1A, FAM131A, THAP11, DBNDD1, MARF1, NDUFA12, VPS26A, SRF, FKTN, NSUN2, TXLNA, GTPBP4, H2BC12, PITX1,
RPS14, GFM1, ERBB2, EEF1B2, HK1, CGGBP1, ARHGEF2, RAPGEF1, BUB3, HAGH, MYADM, TMEM250, KLHDC8B, PLIN2, RAB10, TRRAP, SLF2, BTG1, SLC2A3, KLHL12, AKR1A1, CTPS2, MARCHF6, FBXO21, MCRS1,
VMA21, KCTD5, ZNHIT3, COPRS, TUBA1A, ARRB1, LAMP2, PCCA, PSMB3, MRPL27, IFI27, SRRT, NSMCE4A, GPI, DNAJC9, CACNB3, ERP29, PHGDH, RPS13, CDC25B, ARPC4, CSK, BCCIP, UBE3C, GTF2E2,
TEAD4, TIMELESS, WARS1, HARS1, EIF4H, SNX3, IFI6, CEP83, PLEKHA2, PTCD1, RPS4X, SH2D5, CTNNA1, SLC41A3, CKAP5, PDXK, UNG, IRF9, EIF2D, IRF2BP2, SLC35E2B, RPS15A, SCARB2, RPL10A, PHF1,
NRCAM, IRS2, DDB1, ALDOC, AKR1D1, SMG1, CMC2, TMEM97, STX5, TFDP1, PSMD4, TTF2, SRSF5, RCC1, SLC7A5P2, UGCG, NT5C2, SLC25A28, UQCRFS1, ESYT1, ITPR3, MAPKAPK3, BASP1, LAGE3, UPF2,
MTHFD2, POLB, EXOSC1, SEC24C, BSDC1, DGCR6, GLS, FAM120AOS, SARNP, CANT1, ACSL5, TNK2, CLN5, TXNRD1, POLR3E, PRPF8, MRPL45, SLC3A2, TRMT5, FOXC1, CCNI, BIVM, TMEM14C, NAP1L4, TJP1,
PHYH, KREMEN2, ADAR, SLC5A3, ATP5F1E, AKIRIN2, SNHG32, TUBA1C, SDHA, MEPCE, LAMTOR5, CD151, ZNF322, NCOA6, LILRB1, LSM2, HEXB, CNPPD1, NDUFB5, TNFRSF14, MED19, TJAP1, LONP1, SF3B2, NCOA4,
NXN, TMEM147, TPX2, PTK2, VAT1, PPM1F, CEBPG, ETS1, CRACR2B, KLF2, CMPK1, ISCU, TMEM43, EEF1A1, DDX41, NOMO1, POLR2F, ENTREP3, PUF60, SLC25A43, SLC7A5, DAPP1, RPS6KB2, NPM3, ZP3,
FAU, SERPINH1, NCS1, LTA4H, CDK6, RNF145, STK24, CMTM3, MYL6, BRPF1, PAQR4, EIF4G2, CZIB, EIF3L, ACER3, MAN2B2, PSME2, PSME3, PGAP2, GPRC5C, NXF1, XPO5, PIEZO1, ITIH5, PGAM1,
FAT1, RPS16, ALDOA, UST, SLC2A8, IP6K1, HPS6, DDIT4, SQSTM1, CNOT11, SMC3, PRICKLE1, BMP4, CDC37, NPC2, NHERF1, GSTP1, MTMR14, HACL2, SMG5, RPL18A, HILPDA, COX6A1, CAB39, AGBL5,
UBR4, CSTB, PPP6R3, ZNF674, ZYG11B, GABPB2, CALM3, RPL7L1, H2BC5, CTNNBL1, RAB5B, TRIM44, ERICH1, TUBB2A, TPD52L1, RERE, MKNK2, USO1, TMED5, TRIB1, PLEKHF1, IMP3, ACSM3, SPG21, PPM1G,
CEP55, YY1AP1, CHPT1, TNPO1, PPP1R18, POLR2G, TNS3, AURKAIP1, RBM23, TTC4, TALDO1, TENM3, SLC48A1, TSPAN3, CLTA, LRWD1, PPP2R5E, ECI1, SELENON, MMP24, LRRC42, PPM1M, MRPL32, UBE2M, ATP5PD,
GNL2, RPS24, CA12, RHOQ, ABR, HLA-A, RRAGC, LSM14A, HMGN2, WASHC1, ANKRD37, RILPL1, SLC35D2, CREB1, RABEPK, CDC16, PQBP1, LOC728734, UGDH, EIF4G1, CRSP8P, DNAJA3, UBE2C, H1-2, RAB8A,
CYC1, EHBP1, WDR18, CCT7, POLD2, VPS51, EIF1, NDUFV1, AMZ2, TPI1, DENND4C, FNTA, OPA3, CYP27A1, ATP6V0E2, SHC1, SNHG7, IARS1, IFI35, PRXL2A, MAN1B1, CLK3, DHX32, CDR2L, RAVER2,
RAB5IF, HAS3, EEF1G, AURKA, ARHGEF3, TSPAN6, DYNLL1, POC1A, PEA15, LASP1, SNHG1, PTRH1, NBPF10, PHF23, UBAP2L, SIN3A, HMBS, ATP5PF, FOXJ2, SPAG7, RGS10, USP7, PPM1H, ENO2, CHAMP1,
CTDSP2, RXYLT1, SMIM14, COQ10B, SCAMP3, JADE3, EIF4A1, TRAPPC3, YY1, WASHC3, PDXDC1, HMGN1, GAPDH, TMEM258, MRPL34, AHCY, COA3, RPL34, CSTF3, GNL3L, FAF2, NSDHL, CD59, ATP5F1B, FAHD1,
PEX5, GANAB, RPL13, RC3H2, NHP2, CCDC106, HGS, FAM107B, TRAPPC2L, PSMB7, SFXN4, TDG, FMC1, PCBD1, CNOT8, LAMTOR4, GCHFR, TOR1AIP1, RNF114, RPF2, SRPRB, RPS8, SLC38A2, ILF2, RPS25,
GSPT1, PNPLA6, CERT1, NMRAL1, F2R, H4C3, SLC16A3, DDAH2, NET1, TMEM150A, PPP1R16A, TUBB2B, CLSTN1, NUB1, CMTM7, DCBLD2, NT5C, EEF2, SURF4, AIFM1, IL13RA1, RETREG2, PSMB1, WDR45B, MCM8,
RCC2, MTO1, DAG1, CHMP4A, RXRB, ATP5MC2, RALA, APOE, RPL13A, NDUFAF3, ERGIC3, SPG7, GTF2H5, FAM50A, AFAP1L2, POGK, PAM, EXOC7, REEP5, NEDD4, CNOT1, ATP6V1B2, ACOT7, NAE1, RPS3,
RPS11, KEAP1, BACC1, DENND5A, CTNS, EIF2B4, MYC, TMEM41B, DNAJA1, GNS, TMX2, CD63, SPINT2, UGT2B7, TSPAN4, PGM1, COA5, RPS29, FAM32A, INPPL1, RBM22, LSM4, ATPAF1, NOP2, ATF5,
UBN1, RHEB, SLC33A2, DNMT1, RPS10, SMARCA4, ABRAXAS2, CYFIP1, PLOD2, NETO2, TSPAN9, TGOLN2, SPSB3, RPS12, HKDC1, RIOK2, NAGK, DPYSL2, TPP1, POLR2H, ITPRIPL2, SLC37A4, MPC2, CLDN1, C5orf15,
COMMD3, ALDH1A1, POLR2C, AP1M1, RPP21, RNF34, PARK7, MTMR11, PDCL3, RPAP3, SUPT16H, C1orf50, HERC5, NUP85, SEPHS1, EML4, SLC6A9, DPYSL3, PCMT1, AKR7A2, NCAPD2, UBB, ADAMTS9, NUP107, ULK1,
RPLP1, PLCG2, BRD9, SOD2, FBXO6, RIT1, UNC119, MX1, SKIC3, B3GNT1, MKX, PHACTR4, UQCRH, BRD2, FARSB, NUDT14, RPS19, UBE2D3, PRPF3, SDHB, NDUFA11, PSMC1, UQCC2, PRR5L, DHX15,
PSMD8, CUL2, BANP, TOP1MT, MACF1, RPL14, RN7SK, MDH2, SGK1, USP39, NOL11, GRN, SPOP, THEM6, DDX10, POLE4, GMPS, IFT38, TUBB, ZFAND5, RUSC1, TPI1P2, NME1, CARHSP1, EMG1,
RPL35A, AFG3L2, CTBP1, HMGCR, RNA28S5, CDC14B, JADE2, MRPL18, EPRS1, ELK1, ZFYVE26, DUSP14, TTC27, RPS9, LRPPRC, PCCB, MEA1, GALK1, ITPKA, AKR7A3, CXXC5, APEH, OAS2, PIN1, SON,
RNPS1, RFC5, TAF6L, RBM10, LARP6, NDUFS5, PIAS4, RPL28, KIF20A, SAE1, RAN, PCBP1, RRP36, GTF3C6, ZNF467, RPL21, DKK1, GLRX5, CAMLG, RHPN2, EIF3B, PSMC3, ASXL2, PRDX6, PSMB5,
CTDSPL, POGLUT1, KIF4A, GRAMD1A, GHITM, COX5B, PEPD, RPUSD4, ANXA2P2, ATP6V0B, PITHD1, GPR137, REXO4, ENOPH1, HACD3, TMEM9B, GALNT11, STT3A, SNX27, IFIT2, ACYP2, VEGFB, PRKCH, PTGES2, ADM,
IFITM1, SCD, VPS37C, PRR13, EOLA1, STMN3, CMTM4, MCM7, TFG, PDE4C, DCTPP1, RPS2, BTBD6, PNPO, SLC35A1, PAFAH1B3, OPTN, BHLHE40, CRKL, ARID3A, TRMT112, AXIN2, STEAP2, AKAP17A, NFKB1,
ANKLE2, HS1BP3, ADGRG6, TLE1, ZMYND11, HSP90AB1, TCF25, NELFCD, MAP4K2, TTC3, FBH1, DIABLO, SERF2, RYBP, CBS, NSF, TRIP6, SPRY1, SLC4A2, NPEPL1, MRPS12, FGF2, ANXA1, SOD1, FOXO3,
SCARB1, RAP2A, HEATR1, TMEM183BP, SNRNP40, ZMPSTE24, GART, YRDC, PRRC2A, CD99L2, TPM3, POMGNT1, C2CD2, UBA52, TRIP13, ZNF581, UBE2A, DUSP1, EVA1A, AHSA1, SRSF4, NOP10, RRM1, MAGED1, WDR33,
ZNF84, INSIG2, ZCCHC8, CAP2, PMP22, ROMO1, CCDC102A, YJU2B, PRDM4, TOP2B, CFL1, ATP6V0D1, BCL2L13, DARS1, CHTOP, NOP53, PHIP, SLC29A1, ABCC2, WDCP, GSTM1, SLC52A2, MEMO1, DDR1, GNAS,
APRT, TMED1, PDCD2, RIMOC1, MPV17, KPNA4, ZNF395, NAT10, KIF21A, GAD1, CTSB, IRF2BPL, SRP68, COX15, UBA1, RPS21, RPL3, LAIR1, ATP1B1, FBL, SCYL1, HAPSTR1, LMNB2, CENPV, SPIRE1,
SUGP2, RIPOR1, CSE1L, OXSR1, XPOT, SIVA1, MRPL37, ENTR1, RACK1, ZDHHC8, SLC39A1, PSMD10, NUDT21, MYPOP, MRPL17, TIAL1, CDT1, ANKFY1, LRRC41, RPS27, AIF1L, PUM2, IARS2, ABL1, PTPN11,
STIP1, AP3B1, UBASH3B, DESI2, CHCHD4, OGT, PREP, RSL1D1, ATP5MG, PARP4, SLC25A4, AARS1, PFKP, GLA, RPL9, CDK4, PIR, CLNS1A, RBL2, CCND1, RPS15, PTGDS, MBD6, RPS27L, LMNA,
HNRNPM, HSPA1B, VCP, MACROH2A1, ETFA, SF3B1, RPP25, ROCK2, NAP1L1, ARL2BP, KANSL3, STK25, PAICS, SIDT2, NUP133, METTL1, COX4I1, CCT3, OCEL1, ATP5MC1, ARHGEF10, TRMT1, METAP1, LTBP3, TRIB3,
COL18A1, HSP90AA1, PABPC4, TMEM267, TMEM131, RTKN, HSPE1, FOXM1, FXYD2, TXN, MICOS13, GTF2IP1, PPM1B, MATCAP2, HNRNPR, SBDS, BLOC1S1, CHMP2A, SCO2, PI4KA, MUC1, SLC25A6, PHB1, FN3KRP, SDHAF2,
ECH1, YBX1, PARD6A, GPS1, SRSF9, KAT2A, GABARAPL2, PRKAR1A, ZRANB2, ASF1B, HDAC1, FAM111A, FASN, RPL8, GASK1B, PRDX2, KLHL22, PCYOX1, COPS7A, ECHS1, RPL13AP5, SCRN1, QRICH1, DDX50, FAM3A,
EIF3F, TMSB4X, RRAGD, APEX1, TMSB10, CASC3, UTP4, SUCLG2, TUBGCP2, STARD7, SNRPB, DPP7, FKBP5, RPA2, TNFRSF19, RHBDF2, TWSG1, PKP4, DNPH1, PRMT5, TYK2, PDCD6, SLC35F2, LAMTOR2, FAM120B,
RAB32, CCNY, CNN3, RNA18S5, ANAPC13, PRSS23, GSDMD, NFE2L1, SLC66A2, ENO1, RAB17, MRPS27, AGA, ZNFX1, ATP6AP2, TPD52L2, TP53I13, STAU1, DDX18, NCKIPSD, RNA5S9, DPF2, POLR1C, RPS27A, TOR3A,
FTL, PUS7, ADK, UTP6, ECPAS, RPL24, MAEA, DEF8, CRK, WDR1, QSOX1, MPZL2, NQO1, AMFR, RPL18, HSPA8, SLC15A4, OAT, CADPS2, TAPBP, RPL13AP6, HSPH1, RRAGA, ARL5A, LAMP1,
RPL11, EIF2S3, TGFBR3, GEMIN4, NABP1, MID1, LAMB1, RPP25L, TMUB2, NR2F6, GTPBP6, FBXO11, ZNF185, ZNF428, LARP4B, CEP44, WDFY1, BSCL2, IGFBP7, MAT2A, CYBRD1, RGS1, PCP4, ACAT1, RHBDF1,
CSNK1D, HSPA9, ANAPC4, NCBP2, TSC1, AHNAK2, C9orf78, ITGA2, AP2B1, CIAO1, STXBP5, MRPL51, IST1, ZNF318, SRP9, GLMP, S100A4, PAX6, RAB11A, STK38, M6PR, FLOT2, UNC50, HNRNPH2, ADD1,
SRSF2, RPL35, FAM177A1, SCAP, ATP6AP1, UROS, WDR82, NRDC, NUSAP1, TPR, TCTN1, EIF2AK1, PAXIP1, BMS1, RPL21P28, PSAP, ADAP2, TUBB3, GRK2, KLF11, COQ5, NEMP1, DCAKD, RNH1, ZNF593,
PSMB10, NUP37, EGLN2, TMEM181, UBE2Z, CCDC6, ACSL4, PSMD2, ITPRID2, TSKU, GUCD1, BCAR1, RAB3IL1, CNKSR3, AIRE, NDUFA8, VPS35, MYG1, BRPF3, E4F1, NARF, CHMP5, PIK3R2, RRP1, BMI1,
SUMO2, RASSF7, ANXA5, EMD, ITM2B, TYSND1, RPL13AP3, KHDC4, DGCR6L, CERS2, PDHB, DDX55, RPL15, ZNF770, PFKFB4, MCM4, RRAS, DIMT1, KIFC1, RANGAP1, KBTBD11, PRPSAP1, ETFB, RPS5, DYNLRB1,
LRRC47, LLPH, TMEM183A, TPM2, PSG6, TAGLN, HDDC2, CACYBP, KHSRP, DAZAP2, KLF6, UIMC1, ILF3, PRDX1, CUTA, FAM216A, SETD3, PRMT3, PRKDC, MRPS7, RPL31, MATR3, TUBG1, PUM1, CDC42EP4,
TMEM44, PAFAH1B1, CDK7, DCXR, CCNF, PSMB6, PGAM4, RPL13AP20, PYGB, CASP3, ALKBH5, ZNF106, MFGE8, PAM16, PPA1, WDR54, SFT2D1, RPL27A, YIPF6, HSBP1, EI24, PGRMC1, VAMP8, RPAIN, H2AC25,
SAFB, CLPTM1L, BRI3BP, BST2, NOSIP, GSS, HIGD2A, GNPDA1, SNX2, PCID2, COX17, RPL29, ARHGAP17, ATP5ME, MTOR, TBC1D14, MED20, SHISA5, POLR2A, PRAG1, SYS1, CUL4A, ATM, SDC1, RAB11FIP3,
DCP2, MICB, RIC8A, SCO1, ATP5F1C, ACTB, PFN1, TMEM126B, SLC5A6, RNASET2, CLCN7, HMGN4, NOL7, RNF115, PDK3, PLTP, KDM3B, TOB1, CD44, MAP7D1, H2AZ1, AK4, GSTK1, ARHGEF18, VEGFA,
PABIR2, SHMT1, TMEM230, TRPC4AP, GPN1, INTS6, AHI1, NUPR1, COX8A, REPIN1, MYH9, GJC1, RHOT1, PHLDA3, PFKFB3, PAK2, ZIC2, DHX37, HSPD1, LGALS3BP, DDX47, RPL26, SUZ12, RPL39, CAPN1,
USP5, CAV1, PPP3CB, MYL6B, NBPF9, VDAC3, C12orf57, EIF4B, ADCK2, GLB1, RNF14, PTPN3, SLC25A22, DCAF8, COX6B1, DUSP3, APPBP2, TMEM59, GLE1, NCSTN, DDIT3, AKR1C3, SEC61A1, JAK1, TM4SF18,
UBE2L6, NAPEPLD, HSPA1A, SNRPD2, C19orf12, LOC728643, APP, ASB5, NDUFB11, RSPRY1, TMED2, TPM1, TMEM141, CDC20, ARIH2, ACO1, SPNS1, ARF3, UBE2I, EIF4G3, RTF2, STEAP1, RBM4B, TAP1, KBTBD2,
RPL12, HMGXB3, MYOF, ESYT2, CKS1B, TTC17, MAP2K1, SERTAD2, NDUFA2, NDUFB2, PLOD1, SF3A3, SMARCC1, PRDX3, BRAT1, DNAJC8, TOX2, TSPAN33, CDCA5, ALYREF, TIMCC, EBNA1BP2, STC2, RAB7A, TMBIM4,
FAAP100, ATP6V1A, SRP14, SIAH1, MRPL14, RPL4, SLC2A1, MYH10, ACAD9, MAPRE1, RBM5, RPRD1A, UHRF1, SAT2, EIF4A3, PEDS1, USP13, EIF4A2, KDM2B, MAP2K2, VCL, PFDN5, HDHD5, PPP1CC, DPAGT1,
CSNK2B, GLG1, SUMO3, ATP6V0C, JTB, YIPF3, GATD3, SPOUT1, LOC728554, STAT3, RTN3, NAXE, DBI, STX3, OSBPL1A, CPD, FNBP1, PHRF1, POLR1E, OLR1, PPME1, NCLN, C6orf136, RALGDS, DHX16,
LOC148413, EFNB3, CCND3, NDUFB10, CEACAM1, CHMP3, PHF3, C5, NOL6, LARS1, SSU72, NOL8, PLD6, SHCBP1, SOX18, ARL6IP1, TPT1, C8orf33, NEU1, P3H2, SNRNP25, HUWE1, CDK5RAP2, SYPL1, COPB2,
TRIM4, ZNF252P, EIF2AK2, ARAF, PRELID1, ABCC4, ZFP91, CHKA, THOC6, LACTB, ALDH9A1, EXOSC10, BOD1, UNC45A, OSBP, TMEM87A, PTPN1, TACC1, APH1A, ACAT2, BCAR3, MED16, ATG3, PPRC1, CDC42SE1,
NIBAN1, ILK, CDAN1, PDCD6IP, C6orf47, DCTD, TINF2, MRPS6, MLF2, XPO1, PUS1, SLC44A4, RIPK2, GCN1, EIF3I, CD320, PGD, EMP3, WASHC5, RRAGB, SIRT1, MRPL24, CD24, CD81, TMEM50B,
SCCPDH, BANF1, PCNT, NCALD, SIPA1, STX2, SEPTIN9, PATL1, TOMM34, DYNC1LI2, PSMB2, SLC35A2, LDHA, NDUFS7, ADCY3, MYL12B, HPGD, RPSA, EZR, SERBP1, NAA20, HECTD1, NUDC, TAX1BP3, DLK2,
CLIP1, URM1, COBLL1, CDK19, TP53BP1, MED28, MTRF1L, SAYSD1, NDUFS3, GPX1, RAB40C, MMS19, ATP6V1D, HK2, ATP6V0A1, PCNX4, IPO11, GYG1, ARMCX3, CEBPB, MRPS24, RBPMS2, KANSL2, NIPA1, OXLD1,
TOP2A, DEDD2, AP2M1, DFFA, LPP, MORF4L2, TFRC, EEIG1, STAMBP, RPP40, RAB22A, CHST3, HMCES, PABPC1, RRBP1, UFC1, PDZK1IP1, CCDC92, PCMTD2, PNRC2, TRIM8, CMSS1, UBC, TEX10, AIMP2,
FRMD3, ATXN2, ASNS, PIM1, FAM53C, SYF2, THUMPD1, WDR6, NDUFA1, MACROH2A2, TMEM123, ACACA, PPFIA1, TSEN34, PHF11, CAVIN1, KPNA6
